AZD2858_SNU-1
Homo sapiens, Harmonizome dataset Tahoe Therapeutics Tahoe 100M Perturbation Atlas

AZD2858 perturbation in SNU-1 cell line (Tahoe Therapeutics)

Set type: drug perturbation
Association: gene-drug perturbation associations by differential expression of gene following drug perturbation
Measurement: gene expression by RNA-seq

Increased expression (100):
PDE4B, RBMS3, B3GALT1, CPED1, FOXP1, HSP90AA1, EEF2, EFNA5, SOX6, HDAC9, MTHFD1L, INPP4B, NBEA, EGFR, LPP, HSP90AB1, ANXA1, ENOX1, NFIA, HSP90B1, VCL, DLG1, ANKRD17, SSBP2, UBC,
DPYD, CITED2, EEF1A1, CUX1, CAMKMT, HNRNPA1, TJP1, ANKRD11, MBNL2, HSPH1, ZEB1, ASCC3, SRRM2, TCF12, NF1, N4BP2L2, BMP2K, EVI5, CRIM1, SLC1A3, WNK1, SEMA3A, PCBP2, TCF7L2, RPL3,
TRERF1, CAMK1D, SPATS2L, MYOF, TOP2A, RAD18, SYNE2, LARP1, EPS8, CENPF, MLLT10, MACF1, TMF1, ATP1B3, TSC22D1, NEBL, SBF2, RABGAP1L, PLCE1, CRPPA, HSPD1, PICALM, TEAD1, ENO2, NAV2,
NPAS2, KTN1, PDE7B, HSPA9, MSI2, MYO5A, P4HA1, GNPDA1, XKR6, AEBP2, DIAPH3, CSDE1, PTPRG, LIMD1, BNIP3, NFAT5, ACAP2, BACH2, ATP2A2, ZCCHC7, INO80, VMP1, BCL2, CLIP1, CDK5RAP2

Decreased expression (100):
- GAPDH (glyceraldehyde-3-phosphate dehydrogenase)
- PTMA (prothymosin alpha)
- TPT1 (tumor protein, translationally-controlled 1)
- HSPA5 (heat shock protein family A (Hsp70) member 5)
- RPL35A (ribosomal protein L35a)
- ACTG1 (actin gamma 1)
- RPLP2 (ribosomal protein lateral stalk subunit P2)
- RPS19 (ribosomal protein S19)
- PKM (pyruvate kinase M1/2)
- CD55 (CD55 molecule (Cromer blood group))
- ERO1A (endoplasmic reticulum oxidoreductase 1 alpha)
- RPL37A (ribosomal protein L37a)
- ZNF292 (zinc finger protein 292)
- ITGB1 (integrin subunit beta 1)
- NAMPT (nicotinamide phosphoribosyltransferase)
- S100A6 (S100 calcium binding protein A6)
- RPS6 (ribosomal protein S6)
- RPS27A (ribosomal protein S27a)
- RPL19 (ribosomal protein L19)
- MINDY2 (MINDY lysine 48 deubiquitinase 2)
- RPS3 (ribosomal protein S3)
- PYGB (glycogen phosphorylase B)
- RTN4 (reticulon 4)
- FLNB (filamin B)
- PGK1 (phosphoglycerate kinase 1)
- RPL26 (ribosomal protein L26)
- RPLP1 (ribosomal protein lateral stalk subunit P1)
- GARS1 (glycyl-tRNA synthetase 1)
- AHNAK (AHNAK nucleoprotein)
- SERPINB1 (serpin family B member 1)
- RPL34 (ribosomal protein L34)
- PRELID2 (PRELI domain containing 2)
- S100A10 (S100 calcium binding protein A10)
- RPS8 (ribosomal protein S8)
- S100A9 (S100 calcium binding protein A9)
- RBM39 (RNA binding motif protein 39)
- TMSB4X (thymosin beta 4 X-linked)
- RPL13A (ribosomal protein L13a)
- RPL12 (ribosomal protein L12)
- RPL9 (ribosomal protein L9)
- B2M (beta-2-microglobulin)
- IFI6 (interferon alpha inducible protein 6)
- HNRNPA2B1 (heterogeneous nuclear ribonucleoprotein A2/B1)
- RYBP (RING1 and YY1 binding protein)
- RABGEF1 (RAB guanine nucleotide exchange factor 1)
- RPL28 (ribosomal protein L28)
- RBM25 (RNA binding motif protein 25)
- TMSB10 (thymosin beta 10)
- MT2A (metallothionein 2A)
- EMP3 (epithelial membrane protein 3 (MAM blood group))
- ATP9B (ATPase phospholipid transporting 9B)
- RPL36A (ribosomal protein L36a)
- RPS12 (ribosomal protein S12)
- RPL36 (ribosomal protein L36)
- RPL38 (ribosomal protein L38)
- PARP4 (poly(ADP-ribose) polymerase family member 4)
- STAT1 (signal transducer and activator of transcription 1)
- SPRED2 (sprouty related EVH1 domain containing 2)
- PFN1 (profilin 1)
- RPL31 (ribosomal protein L31)
- RPS29 (ribosomal protein S29)
- CELF1 (CUGBP Elav-like family member 1)
- IFI16 (interferon gamma inducible protein 16)
- GNAS (GNAS complex locus)
- OGA (O-GlcNAcase)
- RAB1A (RAB1A, member RAS oncogene family)
- FBXO11 (F-box protein 11)
- PHIP (PHIP subunit of CUL4-Ring ligase complex)
- EIF1 (eukaryotic translation initiation factor 1)
- RPL18 (ribosomal protein L18)
- HNRNPH1 (heterogeneous nuclear ribonucleoprotein H1)
- RPL23 (ribosomal protein L23)
- TM4SF1 (transmembrane 4 L six family member 1)
- RPS24 (ribosomal protein S24)
- ARID4B (AT-rich interaction domain 4B)
- BRD2 (bromodomain containing 2)
- RPS13 (ribosomal protein S13)
- RPS25 (ribosomal protein S25)
- MEF2A (myocyte enhancer factor 2A)
- SMAP1 (small ArfGAP 1)
- HMGB1 (high mobility group box 1)
- PTBP2 (polypyrimidine tract binding protein 2)
- RPL17-C18orf32 (RPL17-C18orf32 readthrough)
- ARB2A (ARB2 cotranscriptional regulator A)
- OSBPL9 (oxysterol binding protein like 9)
- NCOR1 (nuclear receptor corepressor 1)
- PNRC1 (proline rich nuclear receptor coactivator 1)
- IRF2BP2 (interferon regulatory factor 2 binding protein 2)
- NME2 (NME/NM23 nucleoside diphosphate kinase 2)
- PPP2R5E (protein phosphatase 2 regulatory subunit B'epsilon)
- ANKRD10 (ankyrin repeat domain 10)
- ADAM10 (ADAM metallopeptidase domain 10)
- BTAF1 (B-TFIID TATA-box binding protein associated factor 1)
- ABI1 (abl interactor 1)
- MAP3K2 (mitogen-activated protein kinase kinase kinase 2)
- RPS2 (ribosomal protein S2)
- HEG1 (heart development protein with EGF like domains 1)
- IMMP2L (inner mitochondrial membrane peptidase subunit 2)
- PPP4R2 (protein phosphatase 4 regulatory subunit 2)
- KDM3A (lysine demethylase 3A)
